Organism: Rattus norvegicus
Source: Enrichr library DrugMatrix
Set type: genes differentially expressed in rat or human cells and tissues after a compound
Resource: https://ntp.niehs.nih.gov/drugmatrix/

Up-regulated or higher (306):
Icam1, Prc1, Fahd2a, Nptxr, Psph, Agt, Psma2, Dstn, Tmem150a, Adra2b, Lypla1, Mrpl41, C3, Tgoln2, Ap2b1, Lactb2, Gchfr, Banf1, Upb1, Slc25a3, Cdo1, Rpl29, Sephs2, Nifk, Ces1c,
Cib2, Decr1, Ccl22, Rbm8a, Azgp1, Abat, Timm10, Fgb, Eif4ebp1, Tmem205, Hif1a, Tpsb2, Katnbl1, Adh1c, Cstb, Cyp2c11, Atp5f1a, Timm13, Gch1, Hspb3, Rrad, Akap4, Vps33b, Chpt1, Slc2a9,
Amacr, Itih3, Gfra3, HSD3B, Fbxw5, Mrpl16, Rbbp7, Grhpr, Rps5, Fh, Tpt1, Rpl23, Fam120a, Akt1, Apoa1, Uqcrh, Atp6v0b, Psma6, Psmb2, Tmem208, Chdh, H2az2, Slc3a2, Acp3, Sub1,
Cfi, Adam10, Gdf15, Cyp4f6, Mcpt1, Cd302, Rpl10, Ndufs6, Tspan31, Peli1, Rps8, Eif3h, Perp, Srd5a2, Tsku, Atp5mf, Ppcs, Hsbp1, Irak1, Sds, G0s2, Sod1, Dao, Eef1g, Cox7b,
Fetub, Nop10, Foxa3, Pfkfb1, Akr7a3, Adora1, Calm2, Ccr5, Eci3, Manf, Cct2, Mgst1, Cyp2j3, Yars1, Asic3, Rcl1, Itih4, Serpina3m, Cxadr, Gnmt, Adhfe1, Pxmp2, Sorbs1, Dgat2, Gjb1,
Glrx3, Hp, Gtf2h5, Hspa8, Ephx1, Tbca, Nme2, Oaf, S100g, Selp, Msrb1, Vrk3, Timm23, Fth1, C4bpb, Ndufb7, Spp2, Cox5a, Ibsp, Rfk, Mat1a, Capn6, Ace, Hibadh, Ppm1f,
Dohh, Sult1a1, Cyp3a18, Rps20, Mbl1, Maob, Gclm, A2m, Psenen, Acta2, Timm8a1, Hadh, Atp5f1c, Rpl39, Prph, Ncoa3, Uqcrc2, Aasdhppt, Serpina3n, Pianp, Aldh6a1, Hal, Shmt2, Psme1, Ndfip1,
Pgcka1, Atp5po, Bach1, Eef1b2, Gsta3, Dnaja2, Tacr1, Fuca1, Rps11, Rpl6, Ugt2b15, Ghr, Rps19, Pdcd6, Ybx1, Id2, Pc, Higd1b, Pold4, Crym, Dusp2, Sap18, Kdelr2, Selenoh, Mrps28,
Psmb4, Ndufa3, Prdx1, Lamtor4, Rpl35a, Orm1, Glul, Mrps35, Mrpl27, Zc3h15-ps3, Pfdn2, Chchd3, C1s, Smim26, Ugp2, Naxd, Rnaset2, Tmem183a, Ran, Tm9sf2, Paics, Serf2, Stard10, SULT1C1, Cltc,
Etfb, Zfp638, Rab5if, Ghdc, Khk, Cmbl, Eif2s2, Vapa, Ndufs2, Slc40a1, Pts, Cops2, Park7, Rpl13a, Hsd17b10, Cd74, Gsta2, Smpdl3a, Vps51, Ssr3, Nipsnap1, Cenpi, Map2k5, Rrp7a, Nupr1,
Sqor, C1qa, Nme1, Tmem147, Ndufb8, Sult1c2a, Emc3, Hmgb1, Tuba1b, Cr1l, Rack1, Kcna2, Pabir1, Cpt1a, Pth2r, Tmbim6, Asgr1, Serpina7, Nptn, Rrbp1, Pcyt1a, Snrpel1, Erlin1, Slc37a4, Rps6,
Smad5, Sult1e1, Rdh16, Mdh2, Cyp2u1, Cyp51, Adtrp, Rps10, Sdc2, Pck1, Chmp5, Rpl32, Selenow, Rai14, Apcs, Zeb1, Sult2a1, Atp7b, Hypk, Man1a1, Tomm20, Hsd17b2, Nit2, Rps7-ps20, Ccng1,
Lamtor2, Zfp707l1, Ywhag, Ndufv2, Rida, Mtss1

Down-regulated or lower (294):
Rpl12, Txn1, Baat, Cyp2c22, Ldhal1, Uso1, Ddx6, Prodh2, Gbe1, Sert1, Crb3, Slc6a13, Churc1, Fkbp1a, Copz1, Ece1, LOC120101643, Cyp2f4, Slc25a20, Sod2, Mrfap1, Serpind1, Pemt, Avpr1a, Snx5,
Fbxo9, Slco1a1, Mtch2, Guk1, Nedd4, Myh9, Hadhb, Jpt2, Abcc6, Cisd1, Ccl6, Thnsl2, Tmpo, Pon2, Hmga2, Rps17, Prelid1, Hsd17b6, Gstm1, Tprg1l, Dus1l, Ntmt1, Canx, Med1, Fads1,
Gk, Dlc1, Tmem14c, Akr1a1, Rab11a, Sec11a, Serpina3c, Macrod1, Ephx2, Pmvk, Pklr, Pnrc1, Cyp2c6, Dpp4, Cdh1, Dio1, Smpd1, Apoa5, Apoe, Dmgdh, RT1-Da, Npc2, Crat, Dpyd, Cycs,
Acp2, Nfe2l2, Adora3, Cdipt, Ldha, Psme2, Acaa2, Pecr, Mrps24, Pttg1ip, Coa5, Fdft1, Sigmar1, Cp, Nlgn2, Gamt, RGD1565157, P4hb, Dpys, Tmem176a, Pdia3, Cdv3l1, Abcb11, Gc, Ppa1,
Acox2, Cyp1a2, Hrg, Snw1, Atp6ap2, C4bpa, Gnpnat1, Slc22a1, Nsdhl, Stat3, Ebp, Aadac, Egfr, Pon1, Cideb, Fmo5, Cdip1, Nrep, Dab2ip, Rab29, RGD1565889, Slc10a1, Asgr2, Glod5, Ip6k1,
Popdc2, Cyp2a2, Creg1, Ndufb11, Hprt1, Inhbe, Acadvl, Gldc, Carhsp1, Ahcy, Hspe1, Stac3, Selenop, Glyatl2, Comt, Ddc, Akr1c14, Nnt, Pgam1, Dusp3, Mrpl30, Sc5d, Gfm1, Fads2, Plg,
Tubb4b, C13h1orf115, Clpx, Rarres2, Sparc, Eef2, Adi1, Slc22a18, Fabp1, Haao, Arap1, C1qc, Ccdc47, Snx3, Tst, Apoc1, Atp5mc3, LOC100125365, Rbpms2, Atp5mc2, Tmem97, Cyb5a, Ppp1r3c, Tat, Cd14,
Osgin1, Acadl, Lhpp, Dync1i2, Acsl1, Pigr, Rpsa, Abhd14b, Rps3a, F5, Gck, Anp32a, Tpcn1, Alcam, Mvk, Helz2, Slc19a2, Zfp36l1, Csrp1, Map4k3, Puf60, Nsmaf, Mtarc1, C5l1, Vdac3,
Rdh11, Adss2, Cyp7a1, Mst1, Pitpnb, Vtn, Tmed7, Cpb2, Gdi2, Ftcd, Pcbp1, Ninj1, Plpp3, Wbp1l, Aadat, Acsl4, Insig2, Acox1, G6pc1, Stap2, Ube2b, Vkorc1, G3bp2, Srd5a1, Mrpl15,
Abi1, Slc27a2, Furin, Pgrmc1, Psma4, Pgk1, Cpn1, Eif5, Pah, Cops9, Fasn, Cth, Srsf11, Adipor2, Ca3, Npm1, Alb, Retsat, Dram2, F10, Pyroxd2, Rbis, Ccdc80, Cdc50a, Ndufb10,
Tent2, Eif2s1, Tcp1, Txnip, Acaa1b, Gusb, Aldh3a2, Rbp1, Pnp, Sumo3, Ei24, Nt5e, Apoa2, Lman1, Acsl3, Notch2, Cyp3a23-3a1, Hacl1, Spcs3, Hspa5, Slco2b1, Gda, Hnrnpk, Cxcl12, Akr1d1,
Lcat, Phb2, Gstt3, Nr1h4, Clp1, Acly, Mtarc2, Pgrmc2, Ltbp4, Wbp2, Lamp2, Csad, Znrf1, Mrpl53, C9, Cxxc5, Kynu, Msmo1, Kank1

Gene set: Raloxifene-5 mg/kg in Corn Oil-Rat-Liver-3d
